Organism: Homo sapiens
Source: Enrichr library HDSigDB Human 2021
Set type: gene signatures collected for Huntington's disease research
Resource: https://www.hdinhd.org/

Genes (167):
A4GALT, ABHD2, ABRACL, AP3S1, APOBEC2, APOC4, APOE, APOOL, ARHGEF28, ARHGEF40, ASIC4, ATCAY, ATP11A, BBLN, BCDIN3D, BMP2, BMP7, BOK, BRINP2, C1QL1, CACNB1, CADM1, CCK, CCL7, CD3G,
CD9, CDK6, CENATAC, CFAP53, CHAF1A, CHGB, CHRNA3, CILP, CLMN, COX4I2, CTRC, CXCL14, CXXC1, CYP51A1, DBH, DDC, DDX39A, DGKH, DHX34, DLK1, DOC2B, DYSF, ECM1, EPB41L4A, EPSTI1,
ETV4, ETV5, FAHD1, FAM110B, FAM162A, FAM163A, FFAR3, GALK1, GCH1, GCHFR, GJB5, GLOD5, GPR42, GRK5, GSE1, H2BC11, HAMP, HES1, HID1, HSD17B7, ID1, IFT27, IL17RE, IL20RA, IRF2BPL,
KCNG2, KRT18, KRT76, KRT8, LCN2, LGALS1, LPCAT2, LY6D, LYL1, MAGEH1, MAN1A2, MAP3K6, MCM5, MEI1, MFSD2A, MMP2, MYCN, NGFR, NNAT, NSG1, OSBPL10, OSCAR, P2RY12, PARVA, PAXIP1,
PC, PCDHA5, PCDHGB7, PDE3A, PDE4B, PELO, PGM2, PHC1, PIGW, PLEKHB1, PNOC, POLD1, POLE, PPFIA2, PPFIBP2, PTBP3, PTPN18, QRSL1, RAI1, RBP4, RCC2, RFC3, RGS4, RNF217, RRH,
S100A4, S100A6, SCG2, SCX, SEC61B, SERPINE1, SGPP2, SH2D3C, SKAP1, SLC18A1, SLC31A1, SLC4A8, SLIT3, SMARCAL1, SMTN, SOX12, SPA17, SPP2, SREBF1, STARD4, STC2, SYP, TDRD5, TEAD1, TENM4,
TH, TM4SF1, TM4SF4, TMEM132E, TMEM147, TPBGL, TPM3, TRAPPC9, TRIM36, TRIM47, TSPAN1, TTC9B, UBE2L6, UPP1, VASN, ZAR1, ZMYND8

Set: Genes Down-Regulated In PC12 Htt-Q74 Vs PC12 Htt-Q23 Upon 96 H Of Induction PMID28499347
Study: PMID:28499347
